HNF1A KO MOUSE GSE23040 CREEDSID GENE 2995
Mus musculus, Enrichr library TF Perturbations Followed by Expression

Study: GSE23040
Set type: genes differentially expressed after knockdown, knockout, mutation or overexpression of the named gene
Resource: http://www.ncbi.nlm.nih.gov/geo/

Up-regulated or higher (190):
Slc7a5, Nap1l5, Nr1i3, Atf5, Paqr4, Tc2n, Acot12, Lpar3, Tfrc, Chic1, Psat1, Mthfd2, Rhou, Far2, Ephx1, Rhobtb3, Nrg4, Cblif, Nqo1, Fam13a, Itih4, Pir, Mgat4c, Hspa1b, Hpd,
Ddit4, Gmppb, Mtarc1, Egln3, Nbea, Ankrd37, Apoa2, Dusp6, Acat2, Prom1, Plekhh1, Hs3st1, Alad, Ghrl, Mtm1, Fga, Nampt, Kif11, Rnd2, Epdr1, Pla2g2a, Tcf23, Dao, Sowahb, Abca1,
Abhd3, Cldn2, Pdk3, Rundc3b, Oasl2, Gdpd5, Adamts15, Alb, Ltv1, Gcnt3, B4galnt4, Ift172, Per1, Asns, Ptk6, Apoc1, Flvcr2, Trim17, Cdkn3, Pdia2, Acer1, Hsd11b2, Ctsh, Hpx, Gclc,
Slc16a6, Acta1, Prss12, Ccl28, Hsd17b13, Tnfrsf21, Dbp, Gnmt, Gadd45g, Gc, Reg3g, Pmaip1, Nupr1, Itih3, Nipal2, Slitrk6, Hsh2d, Pipox, Ptprg, Mycbpap, Aldoc, Pycr1, Cyp51, Cpn2, Cldn8,
Ccl20, Psph, Txnip, Socs3, Mars1, Gsta4, H2ac25, B3gnt6, Sap30, Ift22, Agmat, Dmp1, Bcap29, Sqle, Bmp2, Gpr17, Acsm5, Crlf2, Tvp23a, Tspan1, Arg1, Gdpd2, Dnajb3, Slc19a3, Hspa1a,
Ddx56, Foxa1, Hpgds, Usp2, Proz, Plekhm3, Mxi1, Gsr, Kctd14, Steap2, Smpdl3b, Slc2a5, Slc30a10, Jdp2, Adsl, Cirbp, Il18, Lactb2, S100a14, Got1, Saa1, Gpr151, Gpr108, Nucb2, Pparg,
Fam3b, Tkfc, Lgalsl, Otop3, Mat1a, Blnk, Dis3, Myrfl, Kcnj13, Steap1, Neat1, Rab37, Tgm2, Rab31, Bbox1, Cd38, Mesp1, Slc5a8, Fabp6, Mtrr, Gsta1, Chac1, Aldh4a1, Hsph1, Slc22a7,
Rnase1, Pon1, Gstm3, Abcc3, Ubd, Areg, Per2, Gas2l3, Pgap1, Slc25a12, Hamp, Fgg, Pla2g5, Flrt2, Hdhd3

Down-regulated or lower (262):
Acsl3, Cpm, Mia2, Sgms2, Aplp1, Arg2, Rnf167, Slc16a12, Plscr1, Slc52a3, Farp2, Mreg, Rnase4, Ptpn22, Cat, Pdk4, Ip6k2, Cdo1, Npc1l1, Retreg1, Tmem37, Lpl, Appl2, Mptx1, Asic5,
Ogn, Hspb6, Scg5, Gimap1, Gstt1, Plin4, Hemgn, Mfsd2a, Sox13, C4bp, Vopp1, Tmem140, Ace, Dhrs1, Svip, Gzmb, Ypel2, Maob, Upb1, Slc5a12, Anxa13, Bok, Sema4a, Ctdspl, Sult1c2,
Fam149a, Vwa1, Cox6b2, Slc39a5, Hspb1, Fmo1, Pcbd1, Tmem252, Slc13a1, Btg1, Fcgrt, Lect2, Afp, Sgpp1, Igfbp3, Rasgrf2, Oplah, Coq8a, Amph, Tmem117, Tinag, Rgn, Abhd1, Guca2b, Vnn1,
Slc47a1, Fbxl5, Abhd6, Hmgcs2, Osbpl1a, Tmem86a, Otud1, Spry3, Hcn1, Golt1a, Nfil3, Agr3, Smpx, Grina, Slco2a1, Snap29, Abcg8, Tstd1, Ugt2a3, Mtmr11, CLCA3P, Ncoa7, Mertk, Tfpi2, Agt,
Prlr, Tmed6, Chka, Fabp1, Elf1, Sucnr1, Bet1, Camk2n1, Hip1r, Slc23a1, Pxdc1, Irx3, Slc27a2, S100g, Fmo5, Sesn3, Atxn1, FAM183BP, Scoc, Amn, Fabp4, Meis2, Tmod4, Mtx3, Apoa4,
Gip, Grb14, Lpin2, Dleu2, Sgk1, Nts, Exph5, Sema4g, Me1, Rtn4rl1, Irs2, Fbxl3, Ndrg1, Ccl24, Kcnu1, Inpp4a, Slc25a45, Slc5a9, Gpr39, Slc7a9, G6pc1, Adipoq, Tmem144, Fam151a, Cnp,
Slc25a15, Tmlhe, Nherf4, Ggt1, Dpp4, Hgfac, Nipsnap1, Rbp2, Lclat1, Anpep, Guca2a, Higd1c, Dab1, Tcaf2, Plb1, Mmp9, Sfxn1, Slc26a3, Tcea3, Fras1, Plpp5, Nek3, Il15, Ckb, Fgf1,
Hoxb5, Fam171a1, Cpb2, Hsd17b6, Gzma, Hexb, Pax8, Cyp1a1, Cndp1, Glud1, Lrrc75b, Cited2, Srebf1, Trpa1, Mep1a, Slc37a4, Abcg5, Aldh8a1, Gk5, Acot1, Sox6, Slc15a1, Ppm1j, Iapp, Gjb1,
Dclk3, Iglc2, Reg3a, Ppm1n, Mcoln3, Ambp, Fah, Grb7, Slc36a1, Aqp7, Cfd, Edn1, H2az2, Il33, Sgk2, Pyy, Glyctk, Pde7a, Spsb4, Mme, Rbp7, Siah2, Tmem135, Npl, Tm4sf4,
L2hgdh, Crebrf, Aqp1, Thnsl2, Aoc1, Gng11, Stk10, Slc25a36, Ddah1, Cubn, Nt5e, Lct, Pnp, Slc22a1, Ctsc, Sst, Slc51b, Aadac, Cytip, Ddc, Bmp8a, Sowaha, Apoc2, Slc34a2, Ntn4,
Cyp17a1, Naaladl1, Mbl2, Slc41a2, Gas6, Sult1b1, Bcl2l15, Plcxd2, Dhfr, Dpep1, Chgb, Ido1
